Organism: Homo sapiens
Source: Enrichr library LINCS L1000 Chem Pert
Set type: genes differentially expressed after treatment with a drug or compound
Resource: https://clue.io/

Up-regulated or higher (19):
SERPINE2, STX1A, CDC42, CA12, FAM13A, NFIL3, CRIP1, COXFA4L2, CA2, MALL, SPRY4, SERPINB1, NES, GAL, EFS, COL6A1, GALNT14, PRKCA, VEGFA

Down-regulated or lower (43):
DMD, GATA3, DHRS2, CADM1, RRAS2, PRKCH, PAWR, CAV2, GREB1, CCND2, CCN2, ATP1A2, GLRB, HERPUD1, DLX2, ANXA3, SPINK1, NEDD9, SLC6A14, GBP1, ITGB1BP1, PCP4, EMP1, CHN2, ISG15,
CITED2, THBS1, LAMA3, PEX11A, CAV1, LGR5, EDN1, AMOTL2, GGH, DNAJC15, MET, UGT2B17, GADD45A, NFATC3, CCN1, GSTM3, PKP2, CDS1

Gene list: LJP006 HS578T 3H-Y-39983-0.37
